MAPK14 siRNA 96 hrs GSE53668 mcf7:302
Homo sapiens, Enrichr library MCF7 Perturbations from GEO

Study: GSE53668
Set type: genes differentially expressed in MCF7 cells after a perturbation
Resource: http://www.ncbi.nlm.nih.gov/geo/

Up-regulated or higher (392):
AAMP, ACOT13, ACTR10, ADI1, AFG3L2, AKR1C3, AKR7A2, AMZ2, AMZ2P1, ANAPC13, AP3S1, APEX1, ARL5A, ARMC1, ARPC1A, ARPC3, ATF4, ATOX1, ATP5F1A, ATP5F1B, ATP5F1E, ATP5IF1, ATP5MC1, ATP5ME, ATP5MG,
ATP5MJ, ATP5MK, ATP5PB, ATP5PD, ATP5PF, ATP6V0E2, ATP6V1A, ATP6V1F, ATRAID, ATXN7L3B, B2M, BAMBI, BASP1, BCAS3, BEX3, BLOC1S2, C15orf61, C17orf58, C18orf32, C1QBP, CA2, CAMLG, CBX1, CCNG1, CD47,
CENPW, CEP15, CERS2, CETN2, CHCHD1, CHCHD2, CHMP3, CIAO2A, CISD1, CKS1B, CLDN3, CLDN7, COPS5, COQ5, COX11, COX14, COX16, COX17, COX5B, COX6B1, COX7A2, COX7A2L, COX7B, COX8A, COXFA4,
CRABP2, CREG1, CSTA, CUTA, CYB561, CYC1, DAD1, DAP3, DBI, DCTN3, DCXR, DDB2, DHCR24, DHFR, DHRS4, DKK1, DLD, DPM1, DUS1L, DYNC2I2, EBAG9, ECH1, ECHS1, EDF1, EEIG2,
EID1, EIF1AX, EIF2S2, EIF3E, EIF4A3, EMC6, EPCAM, ERH, ERMP1, ERP29, ESD, ETFA, FAM162A, FAM217B, FEN1, FKBP9, FMC1, FUNDC2, GABARAP, GATD3, GCSHP5, GDE1, GET1, GGCT, GHITM,
GLRX5, GMFB, GNB2, GNG10, GNG5, GON7, GSTM3, GTF2H2, H1-2, H2AC19, H2AC6, H2BC12, H2BC12L, H2BC4, H2BC5, H2BC6, H2BC7, H2BC9, HACD3, HDDC2, HENMT1, HIKESHI, HILPDA, HINT2, HLA-DRB1,
HMCN1, HMGN1, HMGN3, HRAS, HSPE1, IDH1, IFT20, ISCU, JAGN1, KPNA2, KPNB1, KYNU, LAMTOR4, LAMTOR5, LAP3, LDOC1, LINC00052, LOC100129361, LOC100506100, LOC100506847, LOC645722, LRP11, LSM7, LTAP1, LXN,
MAD2L1, MALAT1, MAPK6, MCUR1, MDH1, MDH2, MIF, MMADHC, MORF4L2, MPLKIP, MRFAP1, MRFAP1L1, MRPL22, MRPL24, MRPL36, MRPL40, MRPL49, MRPL53, MRPS21, MRPS24, MRPS30, MRPS33, MRPS34, MRPS7, MT-CO3,
MT2A, MTCH1, MTCH2, MTIF2, NAA38, NAA50, NACA4P, NARS1, NBPF10, NBPF11, NBPF15, NDUFA1, NDUFA12, NDUFA13, NDUFA6, NDUFA8, NDUFB1, NDUFB10, NDUFB2, NDUFB5, NDUFS3, NDUFS6, NEDD8, NFE2L1, NFKBIA,
NIT2, NME3, NOP10, NPC2, NQO1, NT5C3A, NUDT19, NUP37, ORC6, OST4, OSTC, OTUD6B-AS1, PARK7, PCLAF, PCP4, PDCD10, PDZD11, PEBP1, PFN2, PHYH, PIGP, PIR, PLK2, PNRC2, POLR2G,
POLR3GL, POMP, POP5, PPA1, PPIC, PPP1CC, PPT1, PRDX4, PRDX5, PRKAR1A, PRR15L, PRXL2A, PSMA1, PSMA4, PSMA6, PSMB4, PSMC1, PSMC5, PSMC6, PSMD10, PSMD2, PSME1, PSME2, PSMG1, PTTG1,
PXMP2, QPRT, RAB13, RAB25, RAB8A, RAD51C, RAN, RBM3, RBX1, REEP5, RNASEK, RNF11, RPL22, RPL24, RPL26L1, RPL36AL, RPL7L1, RPP25L, RPS14P3, RPS27A, RPS6KB1, RRAGA, RTRAF, SCP2, SEC11A,
SEC31B, SEC61B, SEC61G, SELENOS, SELENOT, SEM1, SET, SF3B5, SLC12A2, SLC16A6, SLC25A39, SLC35A1, SLC6A14, SMARCD2, SMIM15, SMIM26, SNHG6, SNRNP25, SNRPB2, SNRPC, SNRPF, SNX3, SNX7, SOD1, SRI,
SRP19, SSR1, SSR2, STRA13, SYTL2, TALDO1, TAX1BP3, TBCA, TBCB, THAP12, THOC7, TIMMDC1, TMBIM4, TMEM106C, TMEM126A, TMEM14A, TMEM14C, TMEM150C, TMEM203, TMEM205, TMEM230, TMEM258, TMEM263, TMEM60, TOMM20,
TOMM5, TOMM7, TOP2B, TPD52L1, TPRKB, TRAPPC4, TRIAP1, TRIM37, TRMT112, TRMT5, TSEN34, TSPAN13, TSTD1, TUBD1, TXNDC12, TXNDC9, UBA2, UBB, UBE2C, UBR7, UQCR10, UQCRB, UQCRC2, UQCRFS1, UQCRH,
USP32, USP32P2, VAMP7, VAMP8, VBP1, VDAC2, VKORC1, VPS25, VPS28, WDR54, WDR83OS, XPOT, YIF1A, ZCRB1, ZNG1A, ZNG1F, ZWINT

Down-regulated or lower (208):
ABHD17C, ACLY, ACTB, ACTG1, ACTN1, AHCY, AMIGO2, AREG, ARHGAP36, ARMCX1, ASS1, ATP6AP1, BOLA2, BOLA2B, BRK1, BTBD1, BTG1, C19orf33, CCND1, CD24, CD63, CEBPB, CELSR2, CFL1, CTSD,
CYP1B1, DCAF6, DSP, DYNLL1, DYNLT3, EAF1, EEF1A1, EGR3, EIF1, ELOVL7, EMP2, ERRFI1, FKBP4, FTH1, FTH1P5, G6PD, GAPDH, GDF15, GLA, GLUL, GPRC5A, GPX4, GREB1, GSKIP, H4C3,
HDGF, HIF1A, HNRNPA1P10, HNRNPF, HNRNPK, HSP90AA1, HSP90AB1, HSPA1A, HSPA1B, HSPA5, HSPA8, HSPB1, HSPH1, ID1, ID2, ID3, IER3, IER5, IGF1R, IGFBP4, ISOC1, ITM2B, JUP, KARS1, KLF4,
KRT6A, LAPTM4A, LAPTM4B, LGALS1, LITAF, LOC728825, LOXL1, LPCAT1, LRATD2, LUZP6, M6PR, MAP1LC3B, MARCKSL1, MCM7, METAP1, MGP, MT-ATP6, MT-CO1, MT-CO2, MT-ND3, MT-ND4, MYB, MYC, MYL12A, NDUFB9,
NET1, NPTN, NR2F2, NRCAM, NSA2, NUCLEOLIN, OCIAD2, PALLD, PAPSS2, PFN1, PIAS3, PIGY, PKIB, PRMT6, PRSS23, PTTG1IP, RAB31, RAB5A, RARS1, RDX, RHPN2, RPL11, RPL12, RPL15, RPL18AP3,
RPL22L1, RPL23A, RPL27, RPL27A, RPL28, RPL30, RPL31, RPL32, RPL35, RPL36A, RPL37A, RPL39, RPL41, RPL5, RPL8, RPLP1, RPN1, RPS11, RPS15, RPS16, RPS18, RPS19, RPS23, RPS24, RPS25,
RPS27, RPS3, RPS3A, RPS5, RPSA, RTN4, S100A10, S100A11, S100A14, S100P, SAT1, SCD, SDCBP, SEMA3C, SERPINA3, SFN, SFXN2, SGK1, SLC25A24, SLC25A5, SLC38A2, SLC39A6, SLC7A5, SLIRP, SMIM14,
SND1, SOX4, SRP9, SRSF2, ST6GALNAC2, STC1, SUCLG1, SUCO, SULF2, SUMO2, SYPL1, SYTL5, TFF1, TIMP1, TKT, TMA7, TMED2, TPT1, TST, TUBA1A, TUBA1B, TUBB3, TXN, UBA52, UBC,
UCP2, UGDH, WAC-AS1, WBP11, XBP1, YBX1, YTHDF1, ZSWIM6
